Gene list: Topotecan (hydrochloride)_A498
Species: Homo sapiens
Database: Harmonizome dataset Tahoe Therapeutics Tahoe 100M Perturbation Atlas
Description: Topotecan (hydrochloride) perturbation in A498 cell line (Tahoe Therapeutics)
Set type: drug perturbation
Association: gene-drug perturbation associations by differential expression of gene following drug perturbation
Measurement: gene expression by RNA-seq

Increased expression (100):
HSP90AB1 ABCA1 MYH9 PTBP3 MSN TOP2A SPARC NRP2 TPM3 CSF1 NRIP1 SMAD3 UGCG SPTBN1 CENPF ADAM10 VEGFA SP3 UACA CD44 ZFP36L1 MKI67 ARRDC3 SRRM2 ACBD3
SERPINE1 KTN1 P3H2 SET NR3C1 CCL2 ANXA5 IBTK FTH1 VCAM1 PAX8 AVL9 NFE2L1 YWHAQ SPATS2L ANP32B HSP90AA1 IRS2 NPM1 HDGF SKAP2 NRP1 CALU NUCKS1 RAI14
DHRS3 STAT1 RTN4 POLR2B CDCP1 GOLGA4 LOXL2 GIGYF2 CKAP5 SIPA1L3 LUC7L2 EML4 NAV2 OPTN SRSF11 TGFB2 TPR B2M EEF2 AP2B1 DNAJC5 ACTR2 CALR CRIM1 SETD5
ZNF652 FAT1 THOC2 ZMYND8 SCAF11 RNF220 CPEB2 PLIN2 P4HB EIF4B EIF2AK2 RARS1 LAMB1 EPRS1 CHD9 STAT3 GLS2 TRIM56 PDIA3 PPP1R15A ATXN10 NCEH1 SEPTIN9 CAAP1 HAUS6

Decreased expression (100):
HSPA5, FTL, FRMD4A, TMSB10, GAPDH, ICAM1, ZSWIM6, INTS6, TPT1, GPC6, SOD2, LOC112694756, RPLP1, HSPB1, RPL34, TRIO, PALLD, IGFBP3, ARIH1, ABL2, CTSD, EXT1, RPL35A, ARF1, CREB5,
ZCCHC7, RPS24, SDCBP, RHEB, IARS1, HBP1, ZC3HAV1, RIGI, G0S2, RAB1A, UBC, VCL, RAB7A, SPAG9, IFRD1, RPLP0, HMGB1, GRB10, SP100, RPS5, RABGEF1, NDRG1, GLIS3, KYNU, PFN1,
SLC39A14, RPL28, LMNA, RPS20, UGDH, GDF15, SCD, ABTB3, ATF3, GNB1, EIF3H, TRA2A, HERPUD1, EPAS1, CTBP2, RPS6KC1, TSHZ2, AKR1B1, HIVEP2, GNAS, CAVIN1, TLE4, RPL23, ARL6IP1, PDLIM5,
RPS8, ZNF644, PKM, EIF1, FOSB, QKI, EFNA5, RPL8, TKT, RAB2A, HNRNPA2B1, CRY1, RICTOR, SPDYA, CDK14, S100A10, TBL1XR1, KCNMA1, ACSL4, UBAP2, KIRREL3, GLIPR1, RPL31, ATF6, RPL19
